Organism: Homo sapiens
Source: DSigDB
Evidence: expression signature from Connectivity Map microarrays

Down in MCF7 cells (3):
- BTN3A3 (butyrophilin subfamily 3 member A3)
- CAVIN3 (caveolae associated protein 3)
- DSPP (dentin sialophosphoprotein)

Up in MCF7 cells (3):
- RRN3 (RNA polymerase I transcription factor RRN3)
- RRN3P1 (RRN3 pseudogene 1)
- RRN3P2 (RRN3 pseudogene 2)

Compound: 5162773
